Organism: Homo sapiens
Source: Enrichr library LINCS L1000 Chem Pert
Set type: genes differentially expressed after treatment with a drug or compound
Resource: https://clue.io/

Up-regulated or higher (75):
- DTL (denticleless E3 ubiquitin protein ligase adapter)
- PNP (purine nucleoside phosphorylase)
- SIKE1 (suppressor of IKBKE 1)
- PSG1 (pregnancy specific beta-1-glycoprotein 1)
- ERLIN1 (ER lipid raft associated 1)
- CCND2 (cyclin D2)
- PLSCR2 (phospholipid scramblase 2)
- NCR1 (natural cytotoxicity triggering receptor 1)
- ARHGAP26 (Rho GTPase activating protein 26)
- TMEM62 (transmembrane protein 62)
- HSPA13 (heat shock protein family A (Hsp70) member 13)
- NR0B2 (nuclear receptor subfamily 0 group B member 2)
- CDX4 (caudal type homeobox 4)
- WFDC8 (WAP four-disulfide core domain 8)
- TBC1D1 (TBC1 domain family member 1)
- NEU2 (neuraminidase 2)
- SNAPC3 (small nuclear RNA activating complex polypeptide 3)
- GFAP (glial fibrillary acidic protein)
- LMO4 (LIM domain only 4)
- RFPL2 (ret finger protein like 2)
- ASAP2 (ArfGAP with SH3 domain, ankyrin repeat and PH domain 2)
- OPRM1 (opioid receptor mu 1)
- AP1S1 (adaptor related protein complex 1 subunit sigma 1)
- KCNK7 (potassium two pore domain channel subfamily K member 7)
- IMPG1 (interphotoreceptor matrix proteoglycan 1)
- ADAM17 (ADAM metallopeptidase domain 17)
- FTSJ1 (FtsJ RNA 2'-O-methyltransferase 1)
- CTNNA1 (catenin alpha 1)
- ENDOU (endonuclease, poly(U) specific)
- ATP2B2 (ATPase plasma membrane Ca2+ transporting 2)
- SLC26A1 (solute carrier family 26 member 1)
- ACAA2 (acetyl-CoA acyltransferase 2)
- KCND3 (potassium voltage-gated channel subfamily D member 3)
- PPP1R13L (protein phosphatase 1 regulatory subunit 13 like)
- PRUNE1 (prune exopolyphosphatase 1)
- LAMB4 (laminin subunit beta 4)
- OGT (O-linked N-acetylglucosamine (GlcNAc) transferase)
- UBQLN2 (ubiquilin 2)
- EPN2 (epsin 2)
- BLCAP (BLCAP apoptosis inducing factor)
- COPZ1 (coat protein complex I subunit zeta 1)
- L1CAM (L1 cell adhesion molecule)
- SLC29A1 (solute carrier family 29 member 1 (Augustine blood group))
- ENSA (endosulfine alpha)
- NR0B1 (nuclear receptor subfamily 0 group B member 1)
- ZBTB24 (zinc finger and BTB domain containing 24)
- MIA2 (MIA SH3 domain ER export factor 2)
- CLU (clusterin)
- INTS9 (integrator complex subunit 9)
- PGAM1 (phosphoglycerate mutase 1)
- PLXNA1 (plexin A1)
- AGRN (agrin)
- RPN1 (ribophorin I)
- IL16 (interleukin 16)
- SYNRG (synergin gamma)
- ATRAID (all-trans retinoic acid induced differentiation factor)
- ATXN10 (ataxin 10)
- ALDH7A1 (aldehyde dehydrogenase 7 family member A1)
- LDB3 (LIM domain binding 3)
- ALOX5AP (arachidonate 5-lipoxygenase activating protein)
- LILRB3 (leukocyte immunoglobulin like receptor B3)
- KAT8 (lysine acetyltransferase 8)
- ID4 (inhibitor of DNA binding 4)
- ARHGEF10 (Rho guanine nucleotide exchange factor 10)
- ZNF821 (zinc finger protein 821)
- OXCT1 (3-oxoacid CoA-transferase 1)
- CYP39A1 (cytochrome P450 family 39 subfamily A member 1)
- DTNB (dystrobrevin beta)
- NQO2 (N-ribosyldihydronicotinamide:quinone dehydrogenase 2)
- SRC (SRC proto-oncogene, non-receptor tyrosine kinase)
- EI24 (EI24 autophagy associated transmembrane protein)
- NRG1 (neuregulin 1)
- TMT1A (thiol methyltransferase 1A)
- PRAF2 (PRA1 domain family member 2)
- DKFZP434A062 (uncharacterized LOC26102)

Down-regulated or lower (52):
MYL9 LAGE3 CSH1 GOSR1 CD3G CAPN9 TM9SF3 BABAM2 GBE1 BRCA2 DECR1 SPAG7 CHI3L1 ADRB2 HNRNPDL AGPAT1 RFX5 TNIP1 TRAPPC6A ETAA1 DEXI FLT1 ATP2A3 CAMSAP1 ATXN7L1
CD4 B3GNT1 GPER1 SMNDC1 ESYT1 DUSP3 GPR161 ITPR1 CES3 RHOV HADHB CASKIN2 CDKN1A CALCRL CHD4 ALDOC CTRL CACNB3 GTF2E2 DHX9 DVL2 MEST ZNF451 LSR CLEC16A
GOLGA1 SORBS3

Gene list: CPC017 MCF7 24H-tws119-10.0
